28d ETH
Rattus norvegicus, Enrichr library TG GATES 2020

Set type: genes differentially expressed in rat or human cells and tissues after a compound
Resource: https://toxico.nibiohn.go.jp/english/

Genes (107):
- Abcb1a (ATP binding cassette subfamily B member 1A)
- Abcc3 (ATP binding cassette subfamily C member 3)
- Abcg2 (ATP binding cassette subfamily G member 2)
- Acat2 (acetyl-CoA acetyltransferase 2)
- Acot2 (acyl-CoA thioesterase 2)
- Acsl3 (acyl-CoA synthetase long-chain family member 3)
- Acsl5 (acyl-CoA synthetase long-chain family member 5)
- Acsm2 (acyl-CoA synthetase medium-chain family member 2)
- Acy3 (aminoacylase 3)
- Adgrg2 (adhesion G protein-coupled receptor G2)
- Adh7 (alcohol dehydrogenase 7 (class IV), mu or sigma polypeptide)
- Akr7a3 (aldo-keto reductase family 7 member A3)
- Aldh1a1 (aldehyde dehydrogenase 1 family, member A1)
- Aldh1a7 (aldehyde dehydrogenase family 1, subfamily A7)
- ALDR5
- Anxa3 (annexin A3)
- Anxa7 (annexin A7)
- Apoa4 (apolipoprotein A4)
- App (amyloid beta precursor protein)
- Asb5 (ankyrin repeat and SOCS box-containing 5)
- Asns (asparagine synthetase (glutamine-hydrolyzing))
- Tat (tyrosine aminotransferase)
- Atosa (atos homolog A)
- Bcl6 (BCL6, transcription repressor)
- Bhlha15 (basic helix-loop-helix family, member a15)
- C11h21orf91 (similar to human chromosome 21 open reading frame 91)
- Cd276 (Cd276 molecule)
- Cemip2 (cell migration inducing hyaluronidase 2)
- Chek1 (checkpoint kinase 1)
- Clic4 (CLIC family member 4)
- Cmc1 (C-x(9)-C motif containing 1)
- Cxcl14 (C-X-C motif chemokine ligand 14)
- Cxcl9 (C-X-C motif chemokine ligand 9)
- Cyp17a1 (cytochrome P450, family 17, subfamily a, polypeptide 1)
- Cyp4a8 (cytochrome P450, family 4, subfamily a, polypeptide 8)
- Dact2 (dishevelled-binding antagonist of beta-catenin 2)
- Duoxa1 (dual oxidase maturation factor 1)
- Efna5 (ephrin A5)
- Eif4ebp3 (eukaryotic translation initiation factor 4E binding protein 3)
- Elf1 (E74 like ETS transcription factor 1)
- Elovl6 (ELOVL fatty acid elongase 6)
- Epcam (epithelial cell adhesion molecule)
- Ero1b (endoplasmic reticulum oxidoreductase 1 beta)
- Fads2 (fatty acid desaturase 2)
- Fam151b (family with sequence similarity 151, member B)
- Fermt2 (FERM domain containing kindlin 2)
- Fgf1 (fibroblast growth factor 1)
- Fkbp11 (FKBP prolyl isomerase 11)
- Fnip1 (folliculin interacting protein 1)
- Gas5 (growth arrest specific 5)
- Gpam (glycerol-3-phosphate acyltransferase, mitochondrial)
- Grtp1 (growth hormone regulated TBC protein 1)
- Gsta3 (glutathione S-transferase alpha 3)
- Gstm3 (glutathione S-transferase mu 3)
- Hsdl2 (hydroxysteroid dehydrogenase like 2)
- IGHM
- Irf2bp2 (interferon regulatory factor 2 binding protein 2)
- Irs3 (insulin receptor substrate 3)
- Isyna1 (inositol-3-phosphate synthase 1)
- Lcmt1 (leucine carboxyl methyltransferase 1)
- Lgsn (lengsin, lens protein with glutamine synthetase domain)
- Lmo7 (LIM domain 7)
- LOC100909928 (uncharacterized LOC100909928)
- LOC102550606
- Lox (lysyl oxidase)
- Lrp3 (LDL receptor related protein 3)
- Mcm10 (minichromosome maintenance 10 replication initiation factor)
- Med13 (mediator complex subunit 13)
- Mgst2 (microsomal glutathione S-transferase 2)
- Mup4l1 (major urinary protein 4 like 1)
- Nox4 (NADPH oxidase 4)
- Obp3 (alpha-2u globulin PGCL4)
- Osbpl3 (oxysterol binding protein-like 3)
- Papss2 (3'-phosphoadenosine 5'-phosphosulfate synthase 2)
- Phgdh (phosphoglycerate dehydrogenase)
- Pik3c3 (phosphatidylinositol 3-kinase, catalytic subunit type 3)
- Pnpla3 (patatin like domain 3, 1-acylglycerol-3-phosphate O-acyltransferase)
- Pxmp4 (peroxisomal membrane protein 4)
- Rasgef1b (RasGEF domain family, member 1B)
- Reep5 (receptor accessory protein 5)
- Reep6 (receptor accessory protein 6)
- Rt1-ec2 (RT1 class Ib, locus EC2)
- Sdr42e1 (short chain dehydrogenase/reductase family 42E, member 1)
- Sds (serine dehydratase)
- Selenom (selenoprotein M)
- Serf1 (small EDRK-rich factor 1)
- Serpina7 (serpin family A member 7)
- Slc17a3 (solute carrier family 17 member 3)
- Slc44a4 (solute carrier family 44, member 4)
- Slc46a1 (solute carrier family 46 member 1)
- Slpi (secretory leukocyte peptidase inhibitor)
- Spin2b (spindlin family member 2B)
- Sri (sorcin)
- St8sia1 (ST8 alpha-N-acetyl-neuraminide alpha-2,8-sialyltransferase 1)
- Stac3 (SH3 and cysteine rich domain 3)
- Sult2a6 (sulfotransferase family 2A, dehydroepiandrosterone (DHEA)-preferring, member 6)
- Tceal1 (transcription elongation factor A like 1)
- Tsc22d3 (TSC22 domain family, member 3)
- Ugt2b (UDP glycosyltransferase 2 family, polypeptide B)
- Ugt2b1 (UDP glucuronosyltransferase 2 family, polypeptide B1)
- Ugt2b34l1 (UDP glucuronosyltransferase 2 family, polypeptide B34 like 1)
- Ugt2b7 (UDP glucuronosyltransferase family 2 member B7)
- Uri1 (URI1, prefoldin-like chaperone)
- Vldlr (very low density lipoprotein receptor)
- Vnn1 (vanin 1)
- Wfdc2 (WAP four-disulfide core domain 2)
- Xiap (X-linked inhibitor of apoptosis)
